Organism: Homo sapiens
Source: Harmonizome dataset Carcinogenome Chemical Perturbation Carcinogenicity Signatures
Set type: small molecule perturbation
Association: gene-small molecule perturbation associations by differential expression of gene following small molecule perturbation
Measurement: gene expression by L1000 assay

Increased expression (135):
- MAP7 (microtubule associated protein 7)
- MLLT11 (MLLT11 transcription factor 7 cofactor)
- PTGS2 (prostaglandin-endoperoxide synthase 2)
- LCN2 (lipocalin 2)
- STIMATE (STIM activating enhancer)
- CXCL2 (C-X-C motif chemokine ligand 2)
- TIMM22 (translocase of inner mitochondrial membrane 22)
- E2F2 (E2F transcription factor 2)
- ATP11B (ATPase phospholipid transporting 11B (putative))
- NT5DC2 (5'-nucleotidase domain containing 2)
- CSK (C-terminal Src kinase)
- CHN1 (chimerin 1)
- BZW2 (basic leucine zipper and W2 domains 2)
- NOSIP (nitric oxide synthase interacting protein)
- MUC1 (mucin 1, cell surface associated)
- NOL3 (nucleolar protein 3)
- TIAM1 (TIAM Rac1 associated GEF 1)
- ABCC5 (ATP binding cassette subfamily C member 5)
- GSTZ1 (glutathione S-transferase zeta 1)
- IKZF1 (IKAROS family zinc finger 1)
- BAD (BCL2 associated agonist of cell death)
- RRS1 (regulator of ribosome synthesis 1)
- CYCS (cytochrome c, somatic)
- SFTPB (surfactant protein B)
- EZH2 (enhancer of zeste 2 polycomb repressive complex 2 subunit)
- RAX (retina and anterior neural fold homeobox)
- IKBKE (inhibitor of nuclear factor kappa B kinase subunit epsilon)
- NFATC4 (nuclear factor of activated T cells 4)
- STK10 (serine/threonine kinase 10)
- KLHL9 (kelch like family member 9)
- NKX2-5 (NK2 homeobox 5)
- JADE2 (jade family PHD finger 2)
- ZNF274 (zinc finger protein 274)
- DCUN1D4 (defective in cullin neddylation 1 domain containing 4)
- DGKQ (diacylglycerol kinase theta)
- PPP2R5E (protein phosphatase 2 regulatory subunit B'epsilon)
- GJA3 (gap junction protein alpha 3)
- P4HTM (prolyl 4-hydroxylase, transmembrane)
- CCNF (cyclin F)
- SLC12A9 (solute carrier family 12 member 9)
- ABCF1 (ATP binding cassette subfamily F member 1)
- TLK2 (tousled like kinase 2)
- CPSF4 (cleavage and polyadenylation specific factor 4)
- RPS6KA1 (ribosomal protein S6 kinase A1)
- BCKDHA (branched chain keto acid dehydrogenase E1 subunit alpha)
- PRDM8 (PR/SET domain 8)
- SACM1L (SAC1 like phosphatidylinositide phosphatase)
- HSF4 (heat shock transcription factor 4)
- GHR (growth hormone receptor)
- CNTFR (ciliary neurotrophic factor receptor)
- MSRA (methionine sulfoxide reductase A)
- GP9 (glycoprotein IX platelet)
- PPP2R5B (protein phosphatase 2 regulatory subunit B'beta)
- FAT2 (FAT atypical cadherin 2)
- CHEK2 (checkpoint kinase 2)
- CHERP (calcium homeostasis endoplasmic reticulum protein)
- GTF3C5 (general transcription factor IIIC subunit 5)
- ITGAE (integrin subunit alpha E)
- MEST (mesoderm specific transcript)
- CATSPERB (catsper channel auxiliary subunit beta)
- FXYD1 (FXYD domain containing ion transport regulator 1)
- EPHX2 (epoxide hydrolase 2)
- LDLRAP1 (low density lipoprotein receptor adaptor protein 1)
- CTF1 (cardiotrophin 1)
- COG2 (component of oligomeric golgi complex 2)
- BAG1 (BAG cochaperone 1)
- TBX2 (T-box transcription factor 2)
- TGM5 (transglutaminase 5)
- TMEM109 (transmembrane protein 109)
- PHKB (phosphorylase kinase regulatory subunit beta)
- CDK8 (cyclin dependent kinase 8)
- MAPKAP1 (MAPK associated protein 1)
- FIS1 (fission, mitochondrial 1)
- CCNT1 (cyclin T1)
- MAEA (macrophage erythroblast attacher, E3 ubiquitin ligase)
- LSR (lipolysis stimulated lipoprotein receptor)
- ERMP1 (endoplasmic reticulum metallopeptidase 1)
- GPT (glutamic--pyruvic transaminase)
- BNIP3 (BCL2 interacting protein 3)
- WNT4 (Wnt family member 4)
- INSM1 (INSM transcriptional repressor 1)
- TMEM223 (transmembrane protein 223)
- EGF (epidermal growth factor)
- HOXB1 (homeobox B1)
- TGFBR2 (transforming growth factor beta receptor 2)
- CD5 (CD5 molecule)
- ITGAL (integrin subunit alpha L)
- KPTN (kaptin, actin binding protein)
- BIN2 (bridging integrator 2)
- MAPK9 (mitogen-activated protein kinase 9)
- SEMA7A (semaphorin 7A (JohnMiltonHagen blood group))
- HS6ST1 (heparan sulfate 6-O-sulfotransferase 1)
- NEUROG1 (neurogenin 1)
- FOCAD (focadhesin)
- HAPLN2 (hyaluronan and proteoglycan link protein 2)
- PRLH (prolactin releasing hormone)
- NR1H2 (nuclear receptor subfamily 1 group H member 2)
- CNGA1 (cyclic nucleotide gated channel subunit alpha 1)
- GPS1 (G protein pathway suppressor 1)
- RORC (RAR related orphan receptor C)
- LRRC59 (leucine rich repeat containing 59)
- SNRPA (small nuclear ribonucleoprotein polypeptide A)
- TGFBI (transforming growth factor beta induced)
- CLASRP (CLK4 associating serine/arginine rich protein)
- PLCH2 (phospholipase C eta 2)
- INTS15 (integrator complex subunit 15)
- EXTL1 (exostosin like glycosyltransferase 1)
- COQ8A (coenzyme Q8A)
- DHPS (deoxyhypusine synthase)
- SHB (SH2 domain containing adaptor protein B)
- COL7A1 (collagen type VII alpha 1 chain)
- MAPK4 (mitogen-activated protein kinase 4)
- HMG20B (high mobility group 20B)
- IL2RB (interleukin 2 receptor subunit beta)
- BCL2L10 (BCL2 like 10)
- GDPD5 (glycerophosphodiester phosphodiesterase domain containing 5)
- FOXN1 (forkhead box N1)
- DCAF11 (DDB1 and CUL4 associated factor 11)
- AMDHD2 (amidohydrolase domain containing 2)
- PRX (periaxin)
- DYRK3 (dual specificity tyrosine phosphorylation regulated kinase 3)
- ILK (integrin linked kinase)
- SLC6A7 (solute carrier family 6 member 7)
- DUSP8 (dual specificity phosphatase 8)
- MRPS2 (mitochondrial ribosomal protein S2)
- PLCB3 (phospholipase C beta 3)
- ITGB8 (integrin subunit beta 8)
- NFX1 (nuclear transcription factor, X-box binding 1)
- SOSTDC1 (sclerostin domain containing 1)
- PHEX (phosphate regulating endopeptidase X-linked)
- FLT3 (fms related receptor tyrosine kinase 3)
- ING4 (inhibitor of growth family member 4)
- ROGDI (rogdi atypical leucine zipper)
- COL4A1 (collagen type IV alpha 1 chain)
- OVOL3 (ovo like zinc finger 3)

Decreased expression (66):
IARS2 MAPK13 HSD17B11 CAB39 ETFB ZNF586 IDH1 THAP11 PSMG1 WASHC4 HMGCS1 TLR4 TCFL5 CCNH GNAS CASP7 GLOD4 SCAND1 PRCP APOE LSM6 TXNDC9 VAT1 FDFT1 CHMP1A
DNAJC15 PNPLA3 IGF2BP2 MSMO1 HLA-DMA CNDP2 NUP93 AGL HAMP DDIT4 IST1 NUDT21 CRYZ ACAA1 APOB XPNPEP1 SLC25A13 SLC2A6 HS3ST2 CHEK1 DUSP11 STT3A HMGA2 DDB2 GABARAPL2
COPG1 ATIC APRT DECR1 YTHDF1 CES2 GALNS SOAT2 TOMM34 ADI1 AP1G1 TCTN1 CDKN1B ANKRD1 ATP6V1D TMBIM1

Gene list: CRCGN014_HEPG2_3H:E14
n-nitrosodiethylamine 40.2 um perturbation at 3 h in HEPG2 (Carcinogenome)
